Organism: Mus musculus (genes given as human orthologs)
Source: ChEA3 benchmark signatures
Content: genes that go down after a single transcription factor is knocked out, knocked down or overexpressed (GEO study)

Genes (271):
DBNDD2 RPL21 BPGM PRIM1 NUF2 PDIA4 PMEPA1 PLEC CALCA PGPEP1 PKM HNRNPA0 CALM2 EEF1B2 LMO4 MCM6 PTMA ITGA6 RPL13A HNRNPH1 ADGRG1 PTN PDIA6 ARPC1A PXDN
ATF4 SOD3 RPL22L1 PLP1 DYNC1LI2 CCNA2 CCNB2 ANP32E PFDN1 PCBP4 H1-0 PPP1R14B RAD51 EGFR MIF ARHGAP11A NAP1L1 RPA3 KIF22 GDPD5 HNRNPU FXYD5 JUN SRSF1 RPL3
METRNL DUT H2AZ1 OAF G6PD MKI67 PLP2 MCM3 EDNRB ACY1 TSPO RACGAP1 CLIC1 SCD HAT1 NCAPH MCM5 HMGB2 KPNA2 CDKN3 PGK1 RAN TSPAN7 MCAM LSM3
NARS1 HSP90B1 RPL32 FZD2 CAVIN3 HSP90AA1 HSD17B12 SERINC3 METRN SPTSSA PXN TFRC ACTR2 TM4SF1 GASK1B OLFML2A TRA2B EZR RFC5 P3H4 DEK SHC4 NONO LGALS3 PTTG1
TUBB4B NES YWHAQ PDZRN3 PKIG CNP MIS18A ENO1 RRM2 PRC1 TFDP1 PMP22 MANF PIMREG EIF4EBP1 SERPINE2 PKP1 NME2 CAPG CRYAB PGAM1 HPRT1 NKD2 MIA RAD21
NDUFB4 S100B RPS8 FABP5 RPL10A CBFB TSPAN14 GAPDH PCNA TRIM59 RAB1A TAF13 RPL35 CSRP2 DBI FBL HMGN2 IGFBP5 TMEM100 HNRNPK AFAP1L2 SLC3A2 NDC1 UBE2S IL33
SPHK1 HNRNPR CACYBP PSPH CDCA3 RAB38 SRSF2 P4HB RNASE4 RHBDF1 PAICS RHOC EMP1 RPL30 COL18A1 COL4A1 FAM181B IMPDH2 RPL27 DNAJC15 GSTP1 SOX10 RPL17 COL5A2 TAGLN2
MT-ND2 SSRP1 SPAG5 ID3 FN1 PLEKHB1 GPC1 GBP2 COL9A3 PRNP MDH1 TOP2A NUP93 RPS7 RPL7A AARS1 S100A4 CTNNA1 CCND1 H3-3B S100A6 UGDH SET NOTCH1 PLAT
REEP3 RPS4X NPDC1 SERPINH1 ANXA5 TALDO1 PHGDH IDH2 S100A10 RASSF4 ANP32B RPSA MCM4 MCM7 VIM GSTM1 HNRNPAB LSM8 OAT CRIP2 PAPSS1 ECT2 LMNA MMP15 RPS14
SLC38A2 RACK1 CDK2AP1 DNAJC9 HTRA1 RPS10 MATN2 PRDX1 SERPINF1 BACE2 FADS1 GSTA1 HMGB1P1 MID1IP1 PCLAF OLFML3 NGFR CDK1 MSH2 STMN1 APP HNRNPA3 PSAT1 UBE2C CTSL
SLC7A5 CKS2 GZMB LAPTM4B PSMA5 NQO1 CENPK MCM2 RRM1 ARPC1B NACA LRRC8B ITPRID2 DPY19L1 RCC2 TCEAL9 GPM6B BTG1 FUS TNC CCNB1

Experiment: SOX10 KO MOUSE GSE12007 CREEDSID GENE 284 DOWN
